Organism: Homo sapiens
Source: Harmonizome dataset LINCS L1000 CMAP CRISPR Knockout Consensus Signatures
Set type: gene perturbation
Association: gene-gene associations by differential expression of gene A following perturbation of gene B
Measurement: gene expression by L1000 assay

Increased expression (250):
WASHC4, SSBP2, CDC20, BMP4, WDR7, PEG3, CLEC11A, MT1E, MT1X, MGP, AKAP8, CHI3L1, OSBPL8, MMP9, ZFPM2, SNCA, VPREB1, DNTT, ZNF91, ATP6V1D, IQGAP2, DPYD, ENC1, PLBD1, PTN,
SERPINB2, WT1, ARHGAP6, HMGB2, SCN3A, LEF1, TYMS, HS2ST1, NCAM1, RGS4, MATN2, ANPEP, PLK2, GABBR1, ZFP36L1, TSPAN5, GAS1, NUSAP1, NAP1L2, TMX4, CSRP2, SCG5, MDK, GAPDH, IGFBP2,
PNMA8A, LGALS3, MAOB, STK26, IFITM2, GSDME, MPPED2, AKAP12, PTPRE, ABAT, ARMCX1, SERPINF1, CRABP1, NAP1L3, MS4A3, IFITM3, NES, QKI, TCL1A, LRRC17, ARID4A, PHYH, MAGED1, SRPX, CD9,
PRKCB, BLNK, ALDH7A1, IKZF1, BEX1, STK3, GSAP, CRABP2, NACC2, F3, CD14, APOB, LMNB1, MT1HL1, GALNT1, CPQ, LILRA2, PLOD2, NAV3, SPCS3, SELL, POU2AF1, OLFM4, ALDH1A3, PCP4,
RIPOR2, KCND3, HHEX, MT1H, NID1, C1orf54, ARHGEF6, APOA2, PDE8B, MMP1, CD81, XYLT1, MPP1, CYFIP1, DLK1, NMT2, ACTN1, ALDH1A2, DMXL2, GLIPR1, PPP1R12A, DIRAS3, GABRP, EMP3, SCRG1,
AQP9, STON1, MT2A, TMEM131L, GPM6B, KLF10, TMPRSS4, CA12, DPYSL2, CHI3L2, TMEM158, RCAN1, MZB1, PFN2, TUBGCP3, PCLAF, BSG, TMEM255A, ARHGDIB, MEIS2, TCEAL2, MYB, PDGFC, CLU, MT1F,
KCTD12, CDO1, ZNF22, SLC24A3, ALDH1A1, MGAM, SALL1, AKR1B1, SLC2A3, CRYAB, SERINC5, GULP1, SIRT3, NUDT11, LAPTM5, RGL1, LTF, IGLL1, ALB, HPS4, SMURF2, PEG10, PITX1, TMSB15A, RNF130,
RRM2, TRPC1, GPRASP1, SFRP1, GREB1, PDS5B, RAB33B, PIK3R1, PCTP, RFC5, LAT2, HBD, ANP32E, MAN1C1, FXYD6, AKT3, RLIG1, PNMA2, PCNA, C5AR1, DIXDC1, HGF, INAVA, KRT23, MT1G,
MED13L, TUBB6, PROM1, CSRP3, IRAK3, GATM, GATA6, CTBS, PDGFRA, APOBEC3G, PDLIM3, RCBTB2, IGFBP5, PDLIM5, ZNF107, SERPINA3, PLSCR4, PELI2, REG1A, SYNE3, AHSG, SLC1A3, BCHE, TMEM35A, FKBP11,
SLC25A37, ANXA6, ADAMTS3, CKAP4, COL5A2, SMARCD3, SORBS1, AGT, DCP2, ELMO1, TRIM22, GARS1, NRCAM, XIC, MMP16, ABHD10, ATP5MJ, MCUB, FTO, NLGN1, PCOLCE2, CDH3, HS3ST1, FHIT, SOX9

Decreased expression (247):
MAP7 PTGS2 AQP3 TCIM LIMCH1 AKR1C3 AKR1C2 AKR1C1 CASP10 FABP4 PERP CXADR KRT17 JPT2 CEACAM6 CXCL14 ENPP2 SLCO3A1 BHLHE41 MYO1B HOPX PON3 NEDD9 SLPI UPK1B
ESRP1 GPRC5A HOXD1 ACKR3 SFTPA2 GPX2 PPARG MET LAMP3 BAG1 EPCAM THBD MALL PSAT1 SPRED2 TSPAN13 EMP2 BTG3 LAMB3 KRT7 PRAME RNF167 PLPP2 SCEL CREM
BIRC3 HPGD CHEK2 ARNT2 DHCR24 ID1 ITPR3 TP63 CD40 IL6 RRAGA PIP DNAJC12 MOXD1 PHF10 MECOM GJA1 BTBD3 FCN3 AGTR1 SGK1 SCGB1A1 ANOS1 NDNF RAB32
EPB41L4B ZBTB38 RASIP1 SFTPB CEACAM1 TMC6 NNMT TM4SF1 COMP FIS1 EZR PPL INHBB MAGEA3 NFATC3 DNAJA1 FOSB KCNJ15 SEL1L3 CLDN1 CST6 ADGRF5 TXNDC9 IL1R1 SCD
APOLD1 RAPGEF5 LPCAT1 AVPI1 IVNS1ABP UGT2B28 MPZL2 ADAMTS1 ABCC1 HSPA4 MCOLN1 SIK1 S100A2 PMEPA1 TPD52 SFTPC SLC34A2 C4BPA TUBA4A CEBPB CXCL2 DOCK9 CEMIP KLF4 SPINK2
PPA1 NXN NBR1 STOM SEPTIN10 TXN NKX2-1 STC1 ALCAM TRIM29 RUNX3 GPR87 ELL2 AQP1 L1CAM ABCG1 TMEM204 SLCO4A1 CHMP5 CH25H KYNU TSPAN8 CYTH1 LMO3 PLPP1
FAM30A CPE UBE2E3 FBN1 NR4A1 PTGES ERMP1 CYB5A SDC1 DYNLL1 PELI1 WFDC1 APOL1 ATP10A CLTB COL15A1 DMBT1 SFTPD SERINC1 NPR3 SLIT1 MMP3 PIP5K1B PNN ELN
TNFSF10 ODC1 ITGB6 RBMS1 SCD5 COMMD3 SYNGR2 ATF3 ATP6V1G1 LYPD3 TNFAIP2 RND3 TESK1 CALCRL GCH1 KCNN4 IFNGR1 CLEC3B PLS1 HEY1 CLIC3 HSPH1 LOC105375355 MISP TSC22D1
SOCS1 MARCKS PLA2G4A EDNRB SEMA3C CD46 CGA LUM ICA1 VCP SOWAHC TMEM59 GNG11 FTH1 FAM13A FZD5 CDK18 TCP1 ALDOA CTSV CD55 ADAM28 FSTL3 ACP5 MAT2A
CELSR1 CITED2 PSCA KIAA0930 SH2D2A BRCA1 DGKD PRSS21 CARMIL1 CTTN TGFB3 SASH1 LMBRD1 PTP4A1 DLX5 TFRC TKTL1 LRP4 C21orf91 STXBP6 SEMA4D JUNB

Gene set: N4BP2L1
NEDD4 binding protein 2 like 1 (NCBI Entrez Gene Database, 90634)
Link: https://ncbi.nlm.nih.gov/gene/90634
